Organism: Homo sapiens
Source: PTMsigDB
Category: sites that change under a drug in P100 assays

Proteins with sites that go up (77):
- AFAP1L1 (actin filament associated protein 1 like 1): S745 up
- AHNAK (AHNAK nucleoprotein): S570 up; S5752 up
- AJUBA (ajuba LIM protein): S263 up
- ANLN (anillin, actin binding protein): S323 up
- ARHGAP35 (Rho GTPase activating protein 35): S1179 up
- ARHGEF16 (Rho guanine nucleotide exchange factor 16): S174 up
- BCLAF1 (BCL2 associated transcription factor 1): S648 up
- BRSK1 (BR serine/threonine kinase 1): S563 up
- CAP1 (cyclase associated actin cytoskeleton regulatory protein 1): S308 up
- CDK1 (cyclin dependent kinase 1): Y15 up
- CFL2 (cofilin 2): S3 up
- CPD (carboxypeptidase D): T1370 up
- DDX46 (DEAD-box helicase 46): S804 up
- DPYSL2 (dihydropyrimidinase like 2): T509 up
- EIF2S2 (eukaryotic translation initiation factor 2 subunit beta): S2 up
- EIF4ENIF1 (eukaryotic translation initiation factor 4E nuclear import factor 1): S587 up
- GEMIN7 (gem nuclear organelle associated protein 7): T3 up
- GIGYF2 (GRB10 interacting GYF protein 2): S30 up
- GSK3A (glycogen synthase kinase 3 alpha): Y279 up
- HOMEZ (homeobox and leucine zipper encoding): T451 up
- HSF1 (heat shock transcription factor 1): S363 up
- HSPB1 (heat shock protein family B (small) member 1): S78 up
- IBTK (inhibitor of Bruton tyrosine kinase): S1045 up
- IQGAP3 (IQ motif containing GTPase activating protein 3): S1424 up
- KHDRBS1 (KH RNA binding domain containing, signal transduction associated 1): S20 up
- KIAA1217 (KIAA1217): S357 up
- KLC2 (kinesin light chain 2): S610 up
- KSR1 (kinase suppressor of ras 1): S331 up
- LBR (lamin B receptor): S99 up
- LIN54 (lin-54 DREAM MuvB core complex component): S310 up
- LMNA (lamin A/C): S277 up; S392 up; S404 up
- MAP3K11 (mitogen-activated protein kinase kinase kinase 11): S524 up
- MARCKSL1 (MARCKS like 1): S36 up
- MINDY1 (MINDY lysine 48 deubiquitinase 1): S441 up
- MISP (mitotic spindle positioning): S394 up
- MTFR1 (mitochondrial fission regulator 1): S119 up
- MTFR1L (mitochondrial fission regulator 1 like): S238 up
- NCBP1 (nuclear cap binding protein subunit 1): S22 up
- NUMA1 (nuclear mitotic apparatus protein 1): S1225 up
- NUP107 (nucleoporin 107): S86 up
- NUP153 (nucleoporin 153): S614 up
- PACS2 (phosphofurin acidic cluster sorting protein 2): S453 up
- PDE8A (phosphodiesterase 8A): S457 up
- PGM2 (phosphoglucomutase 2): S165 up
- PHLDB1 (pleckstrin homology like domain family B member 1): S461 up
- PLEC (plectin): S4382 up
- PLEKHA5 (pleckstrin homology domain containing A5): S855 up
- PPP1R14A (protein phosphatase 1 regulatory inhibitor subunit 14A): S128 up
- PRP4K (pre-mRNA processing factor kinase PRP4K): Y849 up
- PRRC2C (proline rich coiled-coil 2C): S2665 up
- PSIP1 (PC4 and SRSF1 interacting protein 1): S443 up
- PSMA5 (proteasome 20S subunit alpha 5): S56 up
- PTBP2 (polypyrimidine tract binding protein 2): S308 up
- PTGES3 (prostaglandin E synthase 3): S113 up
- RAB11FIP5 (RAB11 family interacting protein 5): S296 up
- RPLP1 (ribosomal protein lateral stalk subunit P1): S101 up; S104 up
- RPLP2 (ribosomal protein lateral stalk subunit P2): S102 up
- RSL1D1 (ribosomal L1 domain containing 1): S361 up
- SAMD4B (sterile alpha motif domain containing 4B): S592 up
- SH3BP4 (SH3 domain binding protein 4): S246 up
- SLC4A1AP (solute carrier family 4 member 1 adaptor protein): S466 up
- SMARCA5 (SNF2 related chromatin remodeling ATPase 5): S116 up
- SMG7 (SMG7 nonsense mediated mRNA decay factor): S781 up
- TASOR (transcription activation suppressor): T921 up
- TFPT (TCF3 fusion partner): S249 up
- THRAP3 (thyroid hormone receptor associated protein 3): S248 up
- TJAP1 (tight junction associated protein 1): S531 up
- TLE1 (TLE family member 1, transcriptional corepressor): S286 up
- TNIP1 (TNFAIP3 interacting protein 1): S266 up
- TNS1 (tensin 1): S1297 up
- TOP2B (DNA topoisomerase II beta): S1581 up
- USP24 (ubiquitin specific peptidase 24): S1141 up
- USP42 (ubiquitin specific peptidase 42): S75 up
- ZC3H18 (zinc finger CCCH-type containing 18): S868 up
- ZFC3H1 (zinc finger C3H1-type containing): S949 up
- ZNF638 (zinc finger protein 638): T1851 up
- ZNF740 (zinc finger protein 740): S44 up

Proteins with sites that go down (90):
- ABCC3 (ATP binding cassette subfamily C member 3): S908 down
- ABCF1 (ATP binding cassette subfamily F member 1): S166 down
- ACIN1 (apoptotic chromatin condensation inducer 1): S838 down
- AFF4 (ALF transcription elongation factor 4): S814 down
- AKIRIN2 (akirin 2): S21 down
- ANP32A (acidic nuclear phosphoprotein 32 family member A): S17 down
- C8orf33 (chromosome 8 open reading frame 33): T19 down
- CASC3 (CASC3 exon junction complex subunit): S148 down
- CCDC137 (coiled-coil domain containing 137): S19 down
- CCDC85C (coiled-coil domain containing 85C): S246 down
- CEP131 (centrosomal protein 131): S78 down
- CEP170 (centrosomal protein 170): S359 down
- CFL1 (cofilin 1): S3 down
- CLASP1 (cytoplasmic linker associated protein 1): S1196 down
- CTNND1 (catenin delta 1): S252 down; S268 down
- CTTN (cortactin): T401 down
- DOCK7 (dedicator of cytokinesis 7): S929 down
- DSP (desmoplakin): S22 down
- DSTN (destrin, actin depolymerizing factor): S3 down
- EIF4B (eukaryotic translation initiation factor 4B): S192 down; S422 down
- EIF4G3 (eukaryotic translation initiation factor 4 gamma 3): S1156 down
- EMD (emerin): S171 down
- EVL (Enah/Vasp-like): S354 down
- GART (phosphoribosylglycinamide formyltransferase, phosphoribosylglycinamide synthetase, phosphoribosylaminoimidazole synthetase): S796 down
- GFPT1 (glutamine--fructose-6-phosphate transaminase 1): S261 down
- GIGYF1 (GRB10 interacting GYF protein 1): S137 down
- GLYR1 (glyoxylate reductase 1 homolog): S130 down
- GPATCH8 (G-patch domain containing 8): S1107 down
- GPS1 (G protein pathway suppressor 1): S474 down
- HNRNPM (heterogeneous nuclear ribonucleoprotein M): S575 down
- HNRNPU (heterogeneous nuclear ribonucleoprotein U): S4 down
- IGF2R (insulin like growth factor 2 receptor): S2409 down
- IRS1 (insulin receptor substrate 1): S1101 down
- IRS2 (insulin receptor substrate 2): S560 down
- ITGB4 (integrin subunit beta 4): S1069 down
- KCNQ5 (potassium voltage-gated channel subfamily Q member 5): S457 down
- KLC1 (kinesin light chain 1): S521 down
- LCP1 (lymphocyte cytosolic protein 1): S5 down
- LDB1 (LIM domain binding 1): S302 down
- LIG3 (DNA ligase 3): S210 down
- LRRFIP1 (LRR binding FLII interacting protein 1): S120 down
- MACC1 (MET transcriptional regulator MACC1): S74 down
- MED19 (mediator complex subunit 19): S226 down
- MYBBP1A (MYB binding protein 1a): S1290 down
- MYEF2 (myelin expression factor 2): S17 down
- NCAPH2 (non-SMC condensin II complex subunit H2): S284 down
- NPM1 (nucleophosmin 1): S254 down
- NSFL1C (NSFL1 cofactor): S140 down
- NUCLEOLIN (nucleolin multifunctional protein): T121 down; T76 down
- NUP160 (nucleoporin 160): S1157 down
- OSBPL5 (oxysterol binding protein like 5): S747 down
- PA2G4 (proliferation-associated 2G4): S2 down
- PANK2 (pantothenate kinase 2): S169 down
- PCF11 (PCF11 cleavage and polyadenylation factor subunit): S777 down
- PCIF1 (phosphorylated CTD interacting factor 1): S116 down
- PDCD4 (programmed cell death 4): S457 down
- PHF8 (PHD finger protein 8): S880 down
- PPP1R12A (protein phosphatase 1 regulatory subunit 12A): S445 down; S507 down
- PRICKLE2 (prickle planar cell polarity protein 2): S695 down
- PUM1 (pumilio RNA binding family member 1): S209 down
- PWP1 (PWP1 homolog, endonuclein): S50 down
- PXN (paxillin): S85 down
- RBL1 (RB transcriptional corepressor like 1): S1041 down
- RBM15B (RNA binding motif protein 15B): S267 down
- RERE (arginine-glutamic acid dipeptide repeats): S1266 down
- REXO4 (RNA exonuclease 4): S15 down
- RGPD3 (RANBP2 like and GRIP domain containing 3): T800 down
- RPS21 (ribosomal protein S21): S65 down
- RPS6 (ribosomal protein S6): S236 down
- SARM1 (sterile alpha and TIR motif containing 1): S548 down
- SEPTIN9 (septin 9): S23 down; S30 down
- SIN3A (SIN3 transcription regulator family member A): S860 down
- SIPA1L1 (signal induced proliferation associated 1 like 1): S1508 down
- SMARCA4 (SWI/SNF related BAF chromatin remodeling complex subunit ATPase 4): S1417 down
- SPEN (spen family transcriptional repressor): S190 down
- SPG11 (SPG11 vesicle trafficking associated, spatacsin): S1955 down
- SPTBN1 (spectrin beta, non-erythrocytic 1): T2187 down
- SRSF11 (serine and arginine rich splicing factor 11): S449 down
- SVIL (supervillin): S707 down
- TBC1D22A (TBC1 domain family member 22A): T51 down
- TCOF1 (treacle ribosome biogenesis factor 1): S1378 down
- TERF2 (telomeric repeat binding factor 2): S365 down
- TJP3 (tight junction protein 3): S591 down
- TNFAIP3 (TNF alpha induced protein 3): S645 down
- TPM2 (tropomyosin 2): S283 down
- TRIM33 (tripartite motif containing 33): S1119 down
- TSEN2 (tRNA splicing endonuclease subunit 2): S215 down
- VIM (vimentin): S459 down
- WASHC2A (WASH complex subunit 2A): S498 down
- ZRSR2 (zinc finger CCCH-type, RNA binding motif and serine/arginine rich 2): S384 down

Proteins with sites that go both ways (7):
- SRRM2 (serine/arginine repetitive matrix 2): S876 down; S2702 up
- BRSK2 (BR serine/threonine kinase 2): S416 down; S489 up
- DSN1 (DSN1 component of MIS12 kinetochore complex): S81 up; S58 down
- PPFIBP1 (PPFIB scaffold protein 1): S466 down; S37 up
- PML (PML nuclear body scaffold): S505 up; S527 down
- SRRM1 (serine and arginine repetitive matrix 1): S874 down; S638 up; S560 up; S562 up; S450 up
- NOLC1 (nucleolar and coiled-body phosphoprotein 1): S508 down; S397 down; S643 down; S698 up

Signature: PAZOPANIB
